Set: MAPK9
Species: Homo sapiens
Database: Harmonizome dataset LINCS L1000 CMAP CRISPR Knockout Consensus Signatures
Description: mitogen-activated protein kinase 9. The protein encoded by this gene is a member of the MAP kinase family. MAP kinases act as an integration point for multiple biochemical signals, and are involved in a wide variety of cellular processes such as proliferation, differentiation, transcription regulation and development. This kinase targets specific transcription factors, and thus mediates immediate-early gene expression in response to various cell stimuli. It is most closely related to MAPK8, both of which are involved in UV radiation induced apoptosis, thought to be related to the cytochrome c-mediated cell death pathway. This gene and MAPK8 are also known as c-Jun N-terminal kinases. This kinase blocks the ubiquitination of tumor suppressor p53, and thus it increases the stability of p53 in nonstressed cells. Studies of this gene's mouse counterpart suggest a key role in T-cell differentiation. Several alternatively spliced transcript variants encoding distinct isoforms have been reported. [provided by RefSeq, Sep 2008] (NCBI Entrez Gene Database, 5601)
Link: https://ncbi.nlm.nih.gov/gene/5601
Set type: gene perturbation
Association: gene-gene associations by differential expression of gene A following perturbation of gene B
Measurement: gene expression by L1000 assay

Increased expression (249):
CREG1, XIC, FABP4, IGFBP2, ID1, MT1G, ID3, GPX2, ADIRF, LSM5, LMO2, MT1H, MX1, MT1HL1, MT1E, MT1F, ESR1, IFI27, FXYD3, MT2A, ASS1, MT1X, CRABP1, VAMP8, OLFM4,
FABP1, ISG15, LGALS4, DUOX2, TFF1, CHST15, LEF1, ACKR3, MKNK2, PLA2G2A, MAGEA3, MXRA5, PLAU, CD40, SORD, MYO1B, APOBEC3B, AHNAK, MUC2, MGP, SLC43A3, VWF, TGFBI, MT1M, MAGEA12,
FKBP11, GREB1, EIF5B, SKIC8, LUM, KRT23, CD93, HERC5, CLCA4, SLC2A10, BST2, IFI16, KRT13, TMT1A, IFIT1, AIM2, HSPB8, UGT2B15, HERPUD1, RAB11FIP1, AKR1B10, TNFSF10, BCHE, MFSD1, BMP4,
FERMT1, TMEM100, RNASET2, TBX3, TOB1, CRABP2, FCGBP, CD36, ALDH1A3, RAB13, HSP90B1, EPHB2, SLC24A3, CEACAM7, RGS5, FRZB, PKIA, PLVAP, ISG20, XAF1, JCHAIN, FOSB, MAB21L2, CDH1, SLC17A9,
MCAM, DEFA5, POU2AF1, ARID4A, MEF2C, PTGES, MRPS16, ZC3HAV1, TNFRSF21, UGT2B17, SELE, SLC12A2, SPINK4, GPX1, U2AF1, TUBB6, PLK1, PSCA, MSX1, ERP29, LXN, METRN, OAS1, DCHS1, COL5A2,
NETO2, FZD10, FMOD, ERGIC2, EMP2, CYFIP1, SDF2L1, TFF3, IFI44, ALDH5A1, AEBP1, RAD23B, COL15A1, ELF1, SEMA3F, TM4SF1, IFI6, ITIH5, SPINK1, ZNF586, CALCRL, MRC2, RASA4, FGFR1, GARRE1,
OASL, TSC22D1, ROBO1, LY6D, NPRL2, CSRP2, NCAM1, IFIT3, SCUBE2, NBL1, MECOM, EPHA3, ZG16, GSTZ1, MX2, FOXO1, RARRES1, IRS2, COL6A1, CYP3A5, TMEM204, SLC30A1, CTTN, SOX4, KRT20,
NID1, IGF2BP3, GIMAP4, HACD3, GDPD3, TNFAIP2, CXCR4, RSAD2, CAV1, STK10, CDH5, NAGK, TACC1, SAMD9, TMBIM1, IL1RN, SULT1A1, CA12, SST, ZMYND8, MLXIP, FKBP5, NUDT4, PDIA3, ITGA6,
COL4A1, ATP2A2, LRP4, ADGRL4, PCSK5, TCF7, CCL11, HSPA5, OAS3, GM2A, ADA, SLC25A15, RBMS1, CEACAM5, PDK4, SOCS2, MDM2, TAF15, FKBP10, ITM2C, FN1, NES, CHST11, DEFA6, NAT1,
PIEZO2, CPS1, ERAP2, NAAA, VAMP5, ACP5, CNPY2, MOB4, PTGIS, EMCN, CARD8, CRK, SLC18A1, IRF7, PEBP1, DEFB4A, CDH2, ANGPTL2, KLF6, ZCCHC24, ATP2B1, TMSB15A, KLK10, CYRIA

Decreased expression (248):
MAPK9 RPS4Y1 LTF MAP7 BAMBI ZBTB18 TUBB2A KDM5D SPRED2 CRISP3 PERP ENC1 SLC3A1 BEX1 PFKP PDP1 ALOX5AP LGALS2 DDAH1 TPSAB1 RAP1GAP2 PKM RGS1 HOXB2 FBN2
ACOT9 CEACAM8 TIMM9 IDO1 HOXC6 GRIA2 SLCO4C1 CANX MGAM NPR3 ADM LRIG1 ZNF395 DPYSL2 SERPINB2 CCDC92 PIK3R1 TSPYL5 SSBP2 SFTPB TRIP6 DIPK1A CDC42EP3 IMPA2 NECTIN3
TARP CYB5A UAP1 CYFIP2 ABHD6 POLR2L SMURF2 ADARB1 FOLR1 EIF1AY ANGPT1 PDZK1 ENO1 CD44 WLS SFTPA2 DSP MAML1 CADPS2 FLRT3 FABP7 PLAAT4 RNASE1 PCSK1N TPD52L1
JMJD6 AMACR PRKAR2B GALNT11 SLC2A3 DAB2 SPOCK1 PNMA2 FXYD2 PRUNE2 S100A9 FUT8 FCER1A SC5D MGAT4B PHACTR2 TNFSF13 CD84 HOXC10 PPP3CB HDDC2 WASF1 CRLF1 HPGDS TGFB1
NIBAN1 ITGAM IPO13 SMAD7 YWHAH PEG10 ENPP4 PPP1R9A ACE2 SRPK2 KCNJ16 NPTN ELN TMC5 ZDHHC11 TLN1 ZNF204P SPTAN1 ATP5MF DBN1 IGLL1 SSX2IP OLFM1 FASN NEBL
SGMS1 PMM1 DDX41 HP CAMP IPO5 CNOT6 SV2B NAV3 FGF13 BASP1 SMYD3 SEL1L3 CSNK1D PFN1 EFHC2 SNAP91 STK26 TAGLN DPY19L2P2 SELENOP TEX30 WFDC2 GPC3 DPYD
SERPINE2 RAB32 GLOD4 CST7 NEFM H2AC25 CASD1 LOX ALCAM SIPA1L1 SOX9 SLC1A1 CTNND1 ANXA3 BPI CCN3 AKR1C3 ZNF512B FGG HMGN3 BRD1 NCF1C DEFA4 DYNLL1 PSG5
QSOX1 HMGB3 HOPX AKAP7 PRKCI SLC4A2 GBE1 OAZ3 MRGBP NRN1 PDLIM7 CNTNAP2 RUFY1 TIMM22 DGS2 GLRB CDS1 LST1 HOOK2 HNMT PTP4A1 CEP15 BBOX1 MBOAT7 NDRG1
UBE3C MTCL1 RAI14 SLC15A2 SUPV3L1 CGRRF1 ST18 IPCEF1 AUTS2 NQO2 ZNF580 ZSCAN31 FAM193B PTGER3 AP1S2 ATP6V0E1 SPART CYP1B1 TNIK ATP2C1 APLP2 GCA PXN ABCB6 RPIA
PDGFC BCAT2 GRAMD4 ABCA3 PDE4DIP CHST12 MFHAS1 SIDT1 MBL2 RASGRP1 DMPK ATP1A1 GLS LPCAT1 GATM TRRAP ZWINT ANKRD11 ARHGAP22 CRYM TLE5 LARP6 NME5
